Gene list: Mepenzolate
Species: Homo sapiens
Database: Enrichr library LINCS L1000 Chem Pert Consensus Sigs
Set type: genes differentially expressed after treatment with a drug or compound
Resource: https://maayanlab.cloud/sigcom-lincs/#/Download

Up-regulated or higher (247):
RPF1, CARHSP1, MAGEA6, CALHM2, ATP6V1D, GGPS1, CHAC1, CNIH4, FPGS, ARHGAP25, TXNDC9, MANSC1, GTF3A, PLAAT3, RAP2A, COL3A1, TRIT1, PPP2R5E, LRRC17, ANXA5, LDB2, OLFM4, ABCC3, LGALS3, PTH2R,
KRT16, TINAGL1, EDNRB, ATMIN, HAMP, L1TD1, AQP3, SFXN3, ARPC4, EIF5A, NDN, PPL, MEAF6, LAPTM5, MT1F, TMEM45A, NEBL, GSDMD, HOMER1, CCN2, PHYH, TIMM9, ACAA2, BCAP31, MAGEA3,
TGFB1I1, NVL, TXLNA, NMU, LSM1, HPF1, ZMPSTE24, CXADR, BBX, OASL, COX5B, WFS1, CBX3, CLEC2B, CAP1, FOXO4, DCN, TGFBI, PLEKHB1, ABAT, MARCKSL1, RPP40, RPS27L, PROS1, TM4SF1,
CXCL12, SLC35A5, SCG3, TUBA1A, DIRAS3, SARAF, ACBD3, PLXND1, TLR4, STARD7, CXCL14, SNX7, CDH2, TRIOBP, FTO, ERP44, DACH1, FAM162A, PTPRN2, HSD17B11, KRT5, RNF187, FKBP1B, IFI6, STAB1,
RET, BCL10, MGST2, GTF2B, HAT1, TBPL1, GTPBP8, MSH6, MRPS22, COLEC11, MMRN2, CNOT4, AKIRIN1, CRABP1, SCARB2, PRKX, OTULINL, CYP4B1, MAGEA1, TAGLN, COL1A2, SOWAHC, CKLF, SEC11A, KRT14,
C2CD5, CX3CR1, GNAS, RNF128, LAPTM4A, SPARC, S100A7, CUTA, NES, HGF, MXRA7, CSRP1, CTBS, SCG5, MT1HL1, AKR7A2, PTBP2, TXNDC15, SH3GLB1, FCGR3B, KLHDC2, RAI2, SLC20A1, PAPOLG, CHMP4A,
ADIRF, NR2F1, C7, LEFTY1, SHB, AKT3, CBR3, THAP11, ZMYM2, LXN, TDG, SRGN, SPRR3, SNRPG, MAP1B, CXCL6, BCAS2, TSNAX, DNAJA3, PXDN, RGS4, CST1, LEPROTL1, EPHX1, LIPT1,
EFNB2, TIPRL, GPM6B, RBM34, COL1A1, PROM1, CFI, SERPINB5, NMRK1, SUSD4, FAH, NR1D2, DUOX2, TRIAP1, PTPRE, ATP1B3, XPNPEP1, UTP14A, MCAM, TPM2, BCAT1, CEACAM5, PUF60, SYT11, RAP1GAP2,
KHDRBS3, MT1H, RPIA, HS2ST1, TIMP2, AGTR1, NFIB, NSL1, VCAM1, ANPEP, MPHOSPH6, EGR1, ZNF148, KRT1, GABRP, DAXX, METTL5, S100A8, SGCB, TRAPPC3, TRIM29, FABP5, IER2, MT1G, PDGFRA,
RBP1, FKBP3, STK10, DUSP6, NNMT, CRK, ARHGEF40, SYT1, UTP11, THYN1, CCNF, LUM, RPS4Y1, CCNB2, ASS1, AIMP2, TM6SF1, TEK, SNRPD3, SORBS3, SLC30A1, TNFSF10

Down-regulated or lower (246):
WTAP, MTMR4, SYNE1, AP2B1, SETDB1, EFNA1, MUC16, ASPH, TOX3, ABLIM1, FAM117A, CST3, ALDH2, PFKP, MMP9, SIK1, LOX, ARHGEF18, PTP4A1, NR3C1, PPP4R3A, RGS2, PPP1R3C, AMPD3, AMD1,
SIRAL2, KHNYN, COL15A1, NBPF10, TMEM123, FOLR1, PEG3, SERPINB2, ACAT2, TCP1, ALDH1A1, PRUNE1, TCIM, SERP1, TICAM1, TSPAN1, CASP10, NAV3, MAP7, PBK, P2RX5, PIEZO2, ARHGAP29, FNBP1, TFPI2,
ENPP2, EMX2, LEF1, MEOX2, SLC7A1, PLOD2, KLF4, TF, EXOSC4, LTB, PLA2G2A, TNIP1, EED, DSTN, SFRP1, TFF3, MFAP5, MLPH, TRAM1, PDE8A, HSPA4L, HSPB8, TMEM248, SRSF10, TNFAIP2,
CD55, DLX5, ACKR3, DAPK1, RNH1, RASGRP1, JAK1, ZDHHC11, RETREG1, NUPR1, SLC39A6, TSPAN8, SOD2, HLA-B, NOTCH2, CA12, NFYA, RGCC, HLA-DPA1, RBM47, BASP1, PCK2, DLG1, COXFA4L2, BIRC3,
SULF1, AHNAK, RELB, CDA, ETS2, MRPS16, RSU1, CLDN7, CYP51A1, RHOH, SLC7A11, PEG10, STAP1, RNASE2, MYC, HLA-DQA1, HUWE1, ARPC1A, B3GNT2, CDK5R1, EZR, GPR37, SGK1, MUC5B, TNFAIP3,
BMP7, SERPINA5, SEMA3C, STC1, S100A10, FMOD, AGR2, CD164, SERPINA3, GPRC5A, LAMP3, KYNU, PRKAR2B, MYB, RBM5, CLIC4, MGLL, ZSCAN18, PTBP3, PDCD5, ACSL1, MALT1, MDFIC, ELOVL5, TOMM22,
SPON1, SCRG1, NOL3, PDAP1, NRP1, CNN3, EPS8, IRS2, COLEC12, DEPTOR, GLUL, CMTR1, YME1L1, SH3GL3, SIAH2, CASK, FBN2, MYO10, F3, SCD, CITED2, LTF, KRT18, SRSF1, WFDC2,
CD9, SPINT2, TFF1, FXYD3, COX6A2, PDGFC, TMEM230, CALCOCO2, CAV1, HLA-DQB1, NFKB1, CCL20, ZNF586, P2RX4, TPD52, ADGRG6, TRAPPC6A, ZNF395, FBXL5, CAPG, ASNS, PRSS8, BMP2, TNC, NOTCH2NLA,
NMD3, TMEM14B, TBC1D9, GPX3, GSTA1, HOXB2, CA2, ELAVL1, SEC23B, CDK6, CPD, CPE, SOCS1, BUB1B, HSPA2, CES1, VEGFA, C3, RAD23B, ALDH3A1, GRAMD2B, MUC1, SLC4A4, FIS1, CNPY2,
ORC1, KMO, DUSP14, LPXN, STX1A, SLN, DHRS9, ALOX5AP, TJP2, HP, SLC39A8, TPD52L1, NDRG1, SLC1A1, ALDH1A2, SYNJ2, AUTS2, EMP3, LGALS2, BTBD3, PLAC8
